# K562 ZM 447439 10NM 24H

Organism: Homo sapiens
Source: Enrichr library Sciplex Drug Perturbation Signatures 2025
Set type: genes differentially expressed after treatment with a drug or compound
Resource: https://jaspar.elixir.no/

Up-regulated or higher (500):
LAPTM4B, TOR1AIP2, STAT5B, TYW1B, AATF, TUBB, RPL23A, DNA2, GTF3C1, DNASE1, VPS53, TUG1, NLRP1, SAMD8, CNOT1, SORCS1, ARID2, GMPS, SLC1A5, KCNH2, ANKIB1, CHPT1, MED12, GOLGB1, CREM,
ENOX2, GLYR1, PRELID2, SON, SMC1A, PHACTR2, WDR70, BCLAF1, ZCCHC7, ANP32A, PRKAR2A, CDK6, CLASP1, EPS15, TEX10, FAM13A, CARS2, SIN3A, SLC25A25, UFD1, ZKSCAN1, PITPNM2, UBC, CTNNAL1, PPP1R12A,
PHF21A, PGPEP1, RAB3GAP1, DOT1L, RTN4, CASK, RPL14, BCAP29, UCK2, NAA15, RBL1, GPR107, KAT2B, ADD2, LDHA, PIBF1, P4HA1, UBE2L3, EIF4G1, KPNA6, UBE2K, ZNF431, ZFAND6, ESYT1, HIPK1,
CTNS, SORBS1, GALNT5, OXSR1, CENPO, ANKRD11, LRP8, CELF1, TNFRSF1A, UQCC1, LPCAT3, ATP2B1, NQO2, RBM14-RBM4, MKNK2, SPATS2, ABCC4, TOX4, GNB2, HNRNPA1, RPS3A, AKAP8L, CHLSN, ADH5, SYVN1,
XXYLT1, BRD1, ZNF654, UQCRH, ARID1A, PHF19, FBXO11, G3BP1, SLC33A1, GDNF, KAT6A, PARD3B, ACACA, SREBF1, GSE1, STT3A, XPR1, LIMS1, KIF18A, KMT2A, TACC1, CMC2, MKI67, ARID3B, NCOA6,
SLC16A1, ZC3HAV1, PHTF2, XIAP, CDC45, VCL, RAPGEF1, NUSAP1, TCF20, FHIT, NFIA, WNK1, WT1, TRIT1, SH3PXD2A, USP47, COPA, DNAJB14, YARS1, PEAK1, MTHFD1, CD63, HBA1, BCL2L13, ABCC1,
PRAME, EP300, MICU1, AGAP1, HDAC7, HADHA, KIF18B, SRRM2, OXR1, ERLEC1, SIRAL2, CAB39, SCG3, SEL1L3, TRIM27, DHRS3, ERRFI1, RERE, URB1, NF1, MAP4K3, CAP1, RABL6, FRYL, BABAM2,
SLC25A13, PHIP, CASP2, PIP4K2A, EFCAB14, ATM, RNF130, ABHD18, PKM, PLOD3, SNX9, SECISBP2L, LASP1, RPL37, PPP2R5A, RFC3, MAP4, LRP6, TAOK3, P4HB, RICTOR, UPF2, ARHGEF11, ADGRB3, DNAJC21,
CFDP1, VAPA, HERC4, ZKSCAN5, DTWD2, ZNF804B, USP1, DIS3L2, RPN2, IGF2BP2, SNX13, PIP5K1B, RPS9, ASXL2, ABI1, TXNDC12, CBFA2T3, PRPF40A, SLC6A6, BTAF1, N4BP2L2, ERC1, SLC39A10, UBE2N, GTPBP2,
SMCHD1, PPT1, SPIRE1, SH3GL1, ZFYVE28, NBEAL1, SMARCA4, MLLT10, PTBP2, HEPH, GTSF1, NUP133, KIAA0319L, LIN54, RSKR, BRD10, ZSCAN12, MAPK1, HSPD1, SCN9A, RPL5, ZFP64, THRAP3, SYNRG, ENOSF1,
HBG2, ATP6V0A1, CUX1, OLA1, NEBL, PTPN4, SPAG9, KIF21A, CDK5RAP2, UBXN2A, RANBP9, GGA3, SP100, ABCF2, EHBP1, UBE2H, CENPF, IP6K1, RPL37A, SND1, FKBP5, KIF13A, DSG2, RPRD1A, NUCB1,
OSBPL9, TMEM41A, PFKL, MAST2, PIK3CB, MYLIP, COLGALT1, TAX1BP1, NPLOC4, ATG7, CSNK1G2, PPFIA1, PRRC2A, HIVEP3, PDSS2, BMP2K, MBNL2, METAP2, SPC25, ZMYM4, SPC24, SERPINB1, YWHAQ, ADNP, METTL16,
MDM2, PRRC2B, HIRA, ATRX, ZNF562, CREB3L2, CLYBL, PDZD2, ASH2L, KBTBD2, ACVR1B, SIPA1L1, ETNK1, PDE7A, RPAP2, EZH2, NCOA1, MAD1L1, CCT2, XRN1, PPP1R9B, CCAR1, XPO6, XPO4, HOOK3,
SSH2, NUCKS1, HIC2, SETX, SEPTIN6, MUSK, SRSF10, NRAS, DDX10, RNF213, RRBP1, NUFIP2, SNU13, ZNF75D, RSBN1, USP48, LTBP3, ANO10, MRI1, CDK19, HBE1, RNF169, CDV3, FTL, ARID1B,
DNPEP, SEC24C, SSX2IP, MINK1, GOSR1, TOGARAM1, PRPF38B, IGF2BP3, HNRNPK, GNAI3, SLC2A3, STYXL1, GSTCD, NR6A1, USP14, ADAMTS14, MYNN, ABL1, ITGB1, CANX, NUP88, CMC4, TRPS1, ACTG1, CTCF,
CEP89, HYOU1, RUVBL1, HUWE1, VPS13B, CDYL, DROSHA, NFE2L2, SRPK1, PDS5A, RAPGEF2, SYMPK, KIF2A, CDC42BPA, CAPN7, AKAP9, UBAC1, KLHL36, CPED1, CELF2, ECI1, PRDX5, CERS6, ERCC1, RIPK1,
LRIF1, DDOST, RPL9, EIF2AK3, NOP14, MMP12, BRI3BP, ATF6, TMEM131, CPAP, PSMD2, NR2F2, BUD23, UBA3, ATP7A, MDH2, CPM, INVS, SF3B2, CEMIP2, FAM234A, TYK2, PPP1R12B, RAD51B, IWS1,
PITX1, MAPK6, PRKDC, PKP4, SLC18B1, HBG1, EIF3B, NUDCD3, AFG3L2, PROC, AHCTF1, URM1, RAD54B, THAP7, PHLPP1, TPR, EIF4B, SMG5, ELAPOR2, SCAF11, RFX7, ST3GAL2, PCMT1, TBC1D5, CREB1,
STX17, RNF149, POM121C, ZRANB3, HNRNPH1, SERPINB9, E2F3, FUBP3, NLK, LARP4B, WAPL, MRPS18B, HMGA1, ACADVL, SF3B3, YTHDF2, VPS13C, RAD23B, CYTH1, NCAPG2, MARCHF7, ZNF800, BTRC, ALDH1A2, MTPN,
UBE2E1, NRIP1, KCNQ5, DCAF7, SLC25A16, SUPT6H, UBE3C, FAM222B, DEK, AAK1, LRCH3, RAB7A, PHF14, CUL4A, TNFRSF1B, DYNC2I1, ATXN2L, MYADM, QKI, SMG1, CLSTN1, RBM25, CSPP1, TENM1, TTBK2

Down-regulated or lower (500):
ABL2, ABTB2, ACBD6, ACLY, ACSS2, ACTR10, ADAM10, ADCY7, ADGRE2, ADGRV1, AGPAT5, AGPS, AK1, AKAP11, ANAPC16, ANK1, ANK3, ANKRD23, ANP32E, AOPEP, AP3S1, AP4S1, API5, APLP2, ARF1,
ARHGAP11B, ARHGAP21, ARHGAP6, ARL6IP6, ARMC1, ARMC8, ASAP1, ASPM, ATAD3A, ATF7IP2, ATG4C, ATL2, ATOSA, AXIN1, BCAS3, BCOR, BFAR, BIRC5, BLM, BMPR1A, BRAF, BRCA2, BSG, BTBD1, BTBD7,
CAPN2, CAPRIN1, CCDC138, CCM2, CCNA2, CCNY, CCT8, CD44, CDC14A, CDC27, CDK17, CDKAL1, CENPP, CEP170, CEP192, CEP85L, CFLAR, CHCHD3, CHD1, CHD4, CHD9, CHST11, CLASP2, CLOCK, CLTC,
CLTCL1, CMC1, CMIP, CMTM4, CNOT10, CNOT9, CNTNAP2, COMMD10, COTL1, CPSF6, CRKL, CRLF3, CRPPA, CSDE1, CSTPP1, CTR9, CTSH, CYBA, CYRIB, DCAF10, DCAF12, DCAF6, DDI2, DEPDC1B, DGCR2,
DGLUCY, DHCR24, DHX29, DHX37, DIAPH1, DLG5, DLGAP3, DNAH14, DNAH8, DNAJC11, DPM1, DST, DSTN, DYNC1H1, DYNC2I2, ECPAS, EFTUD2, EIF2AK1, EIF2B3, EIF3A, EIF4G2, EIF4G3, EIF5B, ELP4, EML4,
EMP3, ENPP3, ENTPD5, EPB41, ERBIN, ERGIC3, ESD, EVI5, EVL, EXOC4, EXT2, FAAP20, FAF1, FAM120B, FAM20B, FANCD2, FANCI, FAR1, FASTKD1, FBXL13, FBXL20, FBXO17, FBXO42, FBXW8, FDFT1,
FER, FLNA, FMNL3, FOXJ3, FOXK2, FUBP1, FUT8, GALK2, GAPDH, GAPVD1, GART, GATAD1, GFOD1, GINM1, GLG1, GLUL, GMPR, GOLGA2, GORASP2, GPC5, GPHN, GPHRA, GRB2, H2AZ2, H2BC8,
HBA2, HDAC8, HECTD4, HIBCH, HIF1A, HIP1, HLCS, HMGCR, HMGCS1, HNRNPD, HNRNPLL, HNRNPR, HPCAL1, HSPA5, IMMP2L, INTS2, INTS6, IQGAP1, ITCH, ITFG2, ITGA2B, ITPR1, ITPRIP, KANSL1, KAZN,
KDELR1, KDM3B, KDM6A, KEAP1, KIAA0586, KIF14, KLHDC10, KMT2C, KNL1, KPNB1, KRIT1, KRT8, KYAT3, LAMB1, LARS1, LARS2, LDLR, LMBR1, LNPK, LOC112694756, LRP10, LRRC69, LRRFIP1, LTBP1, LTN1,
MACF1, MAGT1, MAN1A1, MAP3K5, MARK3, MAVS, MBD5, MBNL1, MDN1, MECR, MED13L, MEIS2, METTL8, MICAL3, MICU2, MIMS1, MINDY2, MKLN1, MLXIP, MORC3, MROH1, MSH2, MSI2, MSMO1, MSN,
MTDH, MTHFD2L, MVD, MYDGF, MYO9B, NAE1, NALF1, NAP1L1, NAP1L4, NAPB, NAPG, NBAS, NCAPG, NCKAP1, NDC80, NDE1, NDUFAB1, NDUFS1, NEDD4, NELFA, NEMF, NIBAN1, NIPSNAP2, NKTR, NLN,
NOL4L, NOP56, NPEPPS, NPTN, NR2C2, NR3C1, NUDC, NUP155, NUP160, NUP98, OCIAD1, OGDH, OGFOD3, OR2AT4, OSBPL2, OTUD7B, PA2G4, PABPC1, PAFAH1B1, PAPSS1, PARG, PARK7, PARVB, PBRM1, PCDH9,
PDCD10, PDCD11, PDIA4, PDXK, PGK1, PHB2, PICALM, PIKFYVE, PNKD, PNPT1, POC1B, POLG2, POLK, POM121, PPARD, PPIB, PPIL4, PPP4R3B, PRDM10, PRKCB, PRKCE, PRKD3, PRKRIP1, PSEN1, PTAR1,
PTBP1, PTCD3, PTK2, PTPRA, PTPRC, PTPRJ, PTPRS, PTTG1IP, PUM1, QTMAN, R3HDM2, RAB10, RAB5A, RABGAP1L, RAI1, RALGAPA1, RALY, RB1, RBM23, RBM6, RCOR1, RDX, RELN, RFX3, RHD,
RHEB, RHOA, RHOBTB3, RHOT1, RLF, RNF216, RNF24, ROCK1, ROCK2, RPL11, RPL18, RPL22, RPL28, RPL30, RPL36, RPS17, RPS18, RPS19, RPS27, RPS29, RPS5, RPS6KC1, RTF1, RTF2, RTN3,
S100PBP, SAFB, SAMSN1, SBF2, SCAF8, SCAND3, SCD, SCFD2, SEC11A, SEC23A, SEC24D, SEC31A, SELENOI, SEMA4B, SEPTIN9, SETD2, SETDB1, SF3A3, SFPQ, SFXN1, SGMS1, SGPP1, SH2B3, SLC25A17, SLC25A2,
SLC25A21, SLC25A37, SLC2A13, SLC37A3, SLC5A3, SLC7A6, SLCO2B1, SMARCC1, SMC4, SMIM44, SOX6, SPIDR, SPRED1, SPTAN1, SQSTM1, SRP72, SSBP3, SSRP1, ST6GAL1, STIL, STRN3, STXBP5, SUPT20H, SUSD1, TAF15,
TAF3, TAF8, TASOR2, TBC1D23, TBC1D32, TBCA, TFCP2, TFR2, TGOLN2, THEM4, TIMM23, TKT, TLK2, TMEM127, TMEM135, TMEM245, TMEM63B, TMEM69, TNIK, TNKS, TNRC18, TOP2B, TRAM2, TRAPPC8, TRIM24,
TRIM5, TRIM56, TSLIG1, TTF2, TTLL10, TUBD1, TXNIP, TXNRD1, U2SURP, UBE2Q2, UBE2R2, UBE4B, UBR4, UNC13D, USP15, USP25, USP32, USP34, UTP18, UTP6, VIM, VPS13D, VRK1, WAC, WASF2,
WDR26, WDR47, WDTC1, WSB1, WWC2, WWP2, XPO5, XRCC5, YES1, YME1L1, ZC3H13, ZDHHC14, ZDHHC9, ZEB1, ZEB2, ZFAND3, ZFPM2, ZMYND8, ZNF146, ZNF148, ZNF292, ZNF367, ZNF804A, ZRANB2, ZYG11A
